Organism: Homo sapiens
Source: Enrichr library LINCS L1000 Chem Pert
Set type: genes differentially expressed after treatment with a drug or compound
Resource: https://clue.io/

Up-regulated or higher (2):
- SSBP2 (single stranded DNA binding protein 2)
- BCAT1 (branched chain amino acid transaminase 1)

Down-regulated or lower (8):
- BBIP1 (BBSome interacting protein 1)
- CXCR5 (C-X-C motif chemokine receptor 5)
- NRIP3 (nuclear receptor interacting protein 3)
- IL16 (interleukin 16)
- TNFAIP8 (TNF alpha induced protein 8)
- CNOT8 (CCR4-NOT transcription complex subunit 8)
- ARID4B (AT-rich interaction domain 4B)
- HSPG2 (heparan sulfate proteoglycan 2)

Gene list: CPC001 VCAP 24H-gr 144053 trihydrochloride-10.0
